Gene set: CIAPIN1
Species: Homo sapiens
Database: Harmonizome dataset CM4AI KOLF21J CRISPRi Gene Perturbation Atlas
Description: cytokine induced apoptosis inhibitor 1. CIAPIN1 is a cytokine-induced inhibitor of apoptosis with no relation to apoptosis regulatory molecules of the BCL2 (MIM 151430) or CASP (see MIM 147678) families. Expression of CIAPIN1 is dependent on growth factor stimulation (Shibayama et al., 2004 [PubMed 14970183]).[supplied by OMIM, Mar 2008] (NCBI Entrez Gene Database, 57019)
Set type: gene perturbation
Association: gene-gene perturbation associations by differential expression of gene A following perturbation of gene B
Measurement: gene expression by RNA-seq

Increased expression (91):
- ETAA1 (ETAA1 activator of ATR kinase)
- KATNB1 (katanin regulatory subunit B1)
- SBNO2 (strawberry notch homolog 2)
- ATPAF2 (ATP synthase mitochondrial F1 complex assembly factor 2)
- ATF3 (activating transcription factor 3)
- MFSD6 (major facilitator superfamily domain containing 6)
- MBTPS2 (membrane bound transcription factor peptidase, site 2)
- IGLON5 (IgLON family member 5)
- CDK10 (cyclin dependent kinase 10)
- ETV1 (ETS variant transcription factor 1)
- CHRNB4 (cholinergic receptor nicotinic beta 4 subunit)
- FAM110C (family with sequence similarity 110 member C)
- ANG (angiogenin)
- CKAP2L (cytoskeleton associated protein 2L)
- CPTP (ceramide-1-phosphate transfer protein)
- VIPAS39 (VPS33B interacting protein, apical-basolateral polarity regulator, spe-39 homolog)
- FGF22 (fibroblast growth factor 22)
- ATP6V0E2 (ATPase H+ transporting V0 subunit e2)
- TBC1D24 (TBC1 domain family member 24)
- SPI1 (Spi-1 proto-oncogene)
- TMEM265 (transmembrane protein 265)
- ARMC7 (armadillo repeat containing 7)
- PLAAT1 (phospholipase A and acyltransferase 1)
- LAMA3 (laminin subunit alpha 3)
- PINLYP (phospholipase A2 inhibitor and LY6/PLAUR domain containing)
- ERVH48-1 (endogenous retrovirus group 48 member 1, envelope)
- LRRC8C (leucine rich repeat containing 8 VRAC subunit C)
- SLFN12 (schlafen family member 12)
- KBTBD12 (kelch repeat and BTB domain containing 12)
- DNAJC3 (DnaJ heat shock protein family (Hsp40) member C3)
- ZNF517 (zinc finger protein 517)
- SRC (SRC proto-oncogene, non-receptor tyrosine kinase)
- METTL24 (methyltransferase like 24)
- REEP2 (receptor accessory protein 2)
- OGFRL1 (opioid growth factor receptor like 1)
- CUEDC1 (CUE domain containing 1)
- APOBEC2 (apolipoprotein B mRNA editing enzyme catalytic subunit 2)
- ZDHHC23 (zDHHC palmitoyltransferase 23)
- CREG2 (cellular repressor of E1A stimulated genes 2)
- BCL2L2 (BCL2 like 2)
- RGS19 (regulator of G protein signaling 19)
- LETM2 (leucine zipper and EF-hand containing transmembrane protein 2)
- TAGLN3 (transgelin 3)
- NGFR (nerve growth factor receptor)
- LYPD3 (LY6/PLAUR domain containing 3)
- YBEY (ybeY metalloendoribonuclease)
- TYK2 (tyrosine kinase 2)
- NSUN3 (NOP2/Sun RNA methyltransferase 3)
- SPRYD7 (SPRY domain containing 7)
- C19orf18 (chromosome 19 open reading frame 18)
- CEACAM19 (CEA cell adhesion molecule 19)
- HPCA (hippocalcin)
- TADA2A (transcriptional adaptor 2A)
- DSTN (destrin, actin depolymerizing factor)
- PAK4 (p21 (RAC1) activated kinase 4)
- VGLL3 (vestigial like family member 3)
- CLDN19 (claudin 19)
- ZNF227 (zinc finger protein 227)
- METTL1 (methyltransferase 1, tRNA methylguanosine)
- SCN5A (sodium voltage-gated channel alpha subunit 5)
- CRY2 (cryptochrome circadian regulator 2)
- ZFP62 (ZFP62 zinc finger protein)
- MTA2 (metastasis associated 1 family member 2)
- CHST8 (carbohydrate sulfotransferase 8)
- DIRAS1 (DIRAS family GTPase 1)
- BCAS2 (BCAS2 pre-mRNA processing factor)
- GPATCH3 (G-patch domain containing 3)
- UBL4A (ubiquitin like 4A)
- HS1BP3 (HCLS1 binding protein 3)
- CLN5 (CLN5 lysosomal BMP synthase)
- KCTD15 (potassium channel tetramerization domain containing 15)
- ELMO2 (engulfment and cell motility 2)
- GPR137C (G protein-coupled receptor 137C)
- ZNF146 (zinc finger protein 146)
- TRIM28 (tripartite motif containing 28)
- JPT1 (Jupiter microtubule associated homolog 1)
- LRRFIP1 (LRR binding FLII interacting protein 1)
- TIMM8B (translocase of inner mitochondrial membrane 8 homolog B)
- CAMKV (CaM kinase like vesicle associated)
- TRIP11 (thyroid hormone receptor interactor 11)
- PCM1 (pericentriolar material 1)
- CHID1 (chitinase domain containing 1)
- SEC24A (SEC24 homolog A, COPII component)
- TMBIM6 (transmembrane BAX inhibitor motif containing 6)
- YLPM1 (YLP motif containing 1)
- RAB11FIP4 (RAB11 family interacting protein 4)
- SCAMP1 (secretory carrier membrane protein 1)
- PDCD2 (programmed cell death 2)
- TAOK1 (TAO kinase 1)
- SFRP1 (secreted frizzled related protein 1)
- DDX42 (DEAD-box helicase 42)

Decreased expression (223):
TSPYL5, DIS3L, PRKCH, CALB1, ATG4B, RAVER2, ARL4C, NOCT, EDEM1, PLPP5, XPNPEP1, COQ2, CZIB, ZC3H6, SASH1, KIF3A, KCNK6, SPPL2B, DENND4A, AFTPH, SV2A, NFIA, KLHL2, IDH3G, ZNF273,
ETS2, ADM, C1orf54, H2AC6, SLC18B1, HPS4, TTLL1, GVQW3, C17orf58, KIDINS220, C2CD3, TFB1M, CLHC1, SYN3, RDH10, AP3B2, PHLDA3, MIOS, TRIB1, SH3GL1, GCFC2, TMEM186, CXCL6, RHOH, TCEAL3,
KCTD5, S1PR2, ZFP14, CBLC, DNAI4, STXBP3, RAB11B, PEX5, SLU7, ZNF274, KITLG, WIPI1, NIPAL3, NSMF, ICAM3, CDKN1C, SLC9A8, KRABD4, TC2N, APOLTP, PRKCG, GADD45B, GPR158, RRP12, HINFP,
ARPIN, SYK, PER3, RBM12, HSPA4L, MYBBP1A, VPS52, MAP3K10, ZNG1A, LRATD2, NFATC2, MIMS2, MTCP1, CHRNA5, RRP1, MATN2, ZBED3, CHFR, FH, B3GAT3, FAM228B, H4C3, MICAL3, NOTCH2, KIFBP,
ME1, C9orf40, RERE, SHARPIN, CHKB, RCHY1, ADCYAP1R1, TCHP, OSBP2, NUMBL, TAFAZZIN, SGF29, STK40, BLACAT1, CFL2, FKBP7, HSPA2, NNAT, PHF11, UTP4, MEGF11, PIKFYVE, GID4, ST6GALNAC5, RAB40C,
RHEBL1, TXNDC15, KDM5A, FAM120C, GDE1, C3orf38, UBE3C, NUDT12, SLC29A4, ZNF787, FMN2, SDF2L1, NUS1, IL3RA, ABRAXAS2, FXYD1, CXorf38, AIP, ZCCHC10, CCND3, APOOL, RHBDD3, MOCS2, ANKRD9, PVALB,
TP53I3, TBPL1, HYLS1, STARD7, TMEM161B, HDAC8, COL21A1, HHLA1, TIGD4, EVA1B, ZNF226, DUSP4, CCDC51, NOMO1, APOBEC3B, CLP1, CPQ, STEEP1, SIGIRR, BPNT1, SPDYE12, SPRYD4, H2AC11, DHRS13, POMT1,
SEL1L3, YBX2, OTULINL, SHLD2, TLCD4, TBCCD1, CSRNP2, EEF1AKMT1, PREP, SLC12A4, FTCDNL1, ALG9, WDR73, SLC15A1, CCDC148, KCNG1, CTH, OPRD1, CCDC69, PTPRU, RRAGB, EHD3, IZUMO2, PRICKLE1, MLH3,
CISD3, RFK, ADCK1, TRIP4, DPYD, MNS1, TYW5, ASIP, NLRP12, ZNF566, PNPLA6, STPG2, AARS2, SLC10A7, RBM45, CEP131, ABCA1, CEP126, TMEM140, PLEKHA6, ZNF616, KCNAB2, CUL4B
